# pyridoxine-7171

Organism: Homo sapiens
Source: Harmonizome dataset CMAP Signatures of Differentially Expressed Genes for Small Molecules
Set type: small molecule perturbation
Association: gene-small molecule associations by differential expression of gene following small molecule perturbation
Measurement: gene expression by microarray

Increased expression (100):
- A2M (alpha-2-macroglobulin)
- ABCB9 (ATP binding cassette subfamily B member 9)
- AGPAT2 (1-acylglycerol-3-phosphate O-acyltransferase 2)
- ALOXE3 (arachidonate epidermal lipoxygenase 3)
- AMACR (alpha-methylacyl-CoA racemase)
- APOM (apolipoprotein M)
- ARHGAP35 (Rho GTPase activating protein 35)
- ARHGEF10 (Rho guanine nucleotide exchange factor 10)
- ARL4C (ARF like GTPase 4C)
- ATP11A (ATPase phospholipid transporting 11A)
- BMP1 (bone morphogenetic protein 1)
- CAPN10 (calpain 10)
- CBX8 (chromobox 8)
- CDK20 (cyclin dependent kinase 20)
- CEACAM21 (CEA cell adhesion molecule 21)
- CES3 (carboxylesterase 3)
- CRYBG3 (crystallin beta-gamma domain containing 3)
- CSHL1 (chorionic somatomammotropin hormone like 1)
- CYLD (CYLD lysine 63 deubiquitinase)
- CYP17A1 (cytochrome P450 family 17 subfamily A member 1)
- DCTN1 (dynactin subunit 1)
- DDX28 (DEAD-box helicase 28)
- DESI2 (desumoylating isopeptidase 2)
- DGKQ (diacylglycerol kinase theta)
- DPYSL4 (dihydropyrimidinase like 4)
- DTNA (dystrobrevin alpha)
- EML1 (EMAP like 1)
- ENPEP (glutamyl aminopeptidase)
- ERCC2 (ERCC excision repair 2, TFIIH core complex helicase subunit)
- ERCC4 (ERCC excision repair 4, endonuclease catalytic subunit)
- ERP44 (endoplasmic reticulum protein 44)
- FBXL7 (F-box and leucine rich repeat protein 7)
- FDPS (farnesyl diphosphate synthase)
- GPR157 (G protein-coupled receptor 157)
- GPRIN2 (G protein regulated inducer of neurite outgrowth 2)
- GRTP1 (growth hormone regulated TBC protein 1)
- H4C5 (H4 clustered histone 5)
- H4C6 (H4 clustered histone 6)
- HDAC4 (histone deacetylase 4)
- HLCS (holocarboxylase synthetase)
- HNRNPA3P1 (heterogeneous nuclear ribonucleoprotein A3 pseudogene 1)
- HOXC4 (homeobox C4)
- HRK (harakiri, BCL2 interacting protein)
- IFT140 (intraflagellar transport 140)
- INE1 (inactivation escape 1)
- IPO8 (importin 8)
- JUN (Jun proto-oncogene, AP-1 transcription factor subunit)
- KAZALD1 (Kazal type serine peptidase inhibitor domain 1)
- LPCAT4 (lysophosphatidylcholine acyltransferase 4)
- LSM14B (LSM family member 14B)
- LYPD1 (LY6/PLAUR domain containing 1)
- MAPRE2 (microtubule associated protein RP/EB family member 2)
- MBD3 (methyl-CpG binding domain protein 3)
- MEFV (MEFV innate immunity regulator, pyrin)
- MFSD11 (major facilitator superfamily domain containing 11)
- MID2 (midline 2)
- MTSS2 (MTSS I-BAR domain containing 2)
- MYO9B (myosin IXB)
- NEB (nebulin)
- PCDH9 (protocadherin 9)
- PDE4DIP (phosphodiesterase 4D interacting protein)
- PHF20 (PHD finger protein 20)
- PIBF1 (progesterone immunomodulatory binding factor 1)
- PIK3R2 (phosphoinositide-3-kinase regulatory subunit 2)
- PLCB1 (phospholipase C beta 1)
- PPP1R15A (protein phosphatase 1 regulatory subunit 15A)
- PPP4R3A (protein phosphatase 4 regulatory subunit 3A)
- PRPH (peripherin)
- PSAT1 (phosphoserine aminotransferase 1)
- RIGI (RNA sensor RIG-I)
- RNF122 (ring finger protein 122)
- RNPEPL1 (arginyl aminopeptidase like 1)
- RPL13 (ribosomal protein L13)
- RPL18 (ribosomal protein L18)
- RPUSD2 (RNA pseudouridine synthase domain containing 2)
- SAFB2 (scaffold attachment factor B2)
- SGSM3 (small G protein signaling modulator 3)
- SH3BP1 (SH3 domain binding protein 1)
- SIGLEC8 (sialic acid binding Ig like lectin 8)
- SLC16A1 (solute carrier family 16 member 1)
- SLC23A2 (solute carrier family 23 member 2)
- SLC48A1 (solute carrier family 48 member 1)
- SMAD3 (SMAD family member 3)
- SMC1A (structural maintenance of chromosomes 1A)
- SORBS3 (sorbin and SH3 domain containing 3)
- SP100 (SP100 nuclear body protein)
- SPTLC2 (serine palmitoyltransferase long chain base subunit 2)
- SRRT (serrate, RNA effector molecule)
- STRN3 (striatin 3)
- TAB1 (TGF-beta activated kinase 1 (MAP3K7) binding protein 1)
- TAF13 (TATA-box binding protein associated factor 13)
- TEP1 (telomerase associated protein 1)
- TIMM50 (translocase of inner mitochondrial membrane 50)
- TLE3 (TLE family member 3, transcriptional corepressor)
- TMEM254 (transmembrane protein 254)
- TRIL (TLR4 interactor with leucine rich repeats)
- YIPF4 (Yip1 domain family member 4)
- ZC4H2 (zinc finger C4H2-type containing)
- ZDHHC17 (zDHHC palmitoyltransferase 17)
- ZNF473 (zinc finger protein 473)

Decreased expression (100):
ABCA3, AGBL5, APPL1, ARFGAP1, ARHGEF26, ARHGEF3, ATAD3A, BCORL1, BEX4, BRIX1, BTBD2, BTBD3, CAPN15, CBR4, CCDC6, CCDC88C, CCNT1, CDR2L, CHMP6, CHST12, CIC, CIRSR, CNKSR1, CSNK1E, CYP20A1,
DDIT3, DDX31, DDX54, DLEU2, DNMBP, DUSP8, DYNC2I1, ELMO3, EPHA2, FAAP24, FBXL15, FZD4, GALNT11, GBF1, GDAP2, GLB1L2, GNL1, GPR87, GUCY1B2, HINFP, ING3, KATNBL1, KMT5A, LOC202181, LRIG2,
LRRC42, MAP9, MBIP, METTL4, MINDY3, MON1B, MRPL44, MTCL1, NR1H2, OGFRL1, PCSK7, PDLIM2, PIGL, PKD2, PLCG1, PLEKHA1, PNPLA6, PPAN, PYGB, RAB33B, RAB5B, RHBDF2, RNF31, RPL13P5, RRAS,
SALL2, SAV1, SMAD7, SMPD2, SMYD5, SUZ12P1, SYNGR3, TAF15, TBC1D12, TNRC6B, TOPORS, TRAF2, TRIM25, TTC31, UGGT2, USP6, VAV1, VGF, VPS39, XAB2, YEATS2, ZFHX3, ZFP36, ZNF165, ZNF276
